Organism: Homo sapiens
Source: Enrichr library LINCS L1000 Chem Pert
Set type: genes differentially expressed after treatment with a drug or compound
Resource: https://clue.io/

Up-regulated or higher (142):
AASS, ABCC6, ACTB, ADAM10, ADAMTS7, ADCY2, ADH5, AGPAT1, AKR1D1, AKT1, ALDH6A1, ALOX5AP, AMACR, ANKRD12, ANP32A, AP2S1, APBB2, APIP, APOE, ARHGAP32, ARHGAP33, ARHGEF18, ARID5A, ASAP3, ASB4,
ATG12, ATP2B3, ATP5MJ, ATP6V0C, ATP6V0E1, BAIAP2, BATF, BNC2, BRD4, C2CD2L, C5, CALM1, CASKIN2, CBLL1, CCHCR1, CCL25, CD300A, CD40, CD7, CD81, CDC14A, CDC14B, CDH3, CDKN2D, CHRD,
CHRDL1, CHRM5, CHRNA9, CLCN7, CLDN8, CLEC7A, CMAS, COL19A1, COL8A2, COQ8A, COTL1, CPA4, CPD, CREB1, CREM, CSF2RA, CTF1, CYP2J2, CYP2W1, DCAF10, DCAF11, DMPK, DNAH9, DNAJB4, DNAJC6,
DSG2, DYNC2LI1, ECHS1, EHD3, EIF3M, EIF5A, ELP3, EP400, EPM2A, ERG28, FBXL12, FBXO9, FN1, FOXG1, FRY, GNAT1, GNB5, GPR75, GREM2, GRID2, GTF2E2, GTSE1, GYPA, HBB, HEMK1,
HEY1, HSD17B11, HTRA1, IDH3A, IGHM, JUN, KCNJ5, KRT10, MNAT1, MPC2, MVB12B, NAXD, NOSIP, NOTCH1, NRTN, P2RY14, P2RY2, PAK4, PAX4, PCDH7, PIGF, PLCE1, PPARG, PPP1R14B, PRKAG2,
PTGDR, PTK2B, RADX, RBCK1, RBM15B, RHO, RPL18, RRP8, SASH3, SKIC2, SNCA, STX1A, STXBP2, TANK, TRIM13, TSEN2, UNC93B1

Down-regulated or lower (90):
- ABHD2 (abhydrolase domain containing 2, acylglycerol lipase)
- ABHD5 (abhydrolase domain containing 5, lysophosphatidic acid acyltransferase)
- ACTR5 (actin related protein 5)
- ADAM5 (ADAM metallopeptidase domain 5 (pseudogene))
- ADCY1 (adenylate cyclase 1)
- ADGRA2 (adhesion G protein-coupled receptor A2)
- ADGRE3 (adhesion G protein-coupled receptor E3)
- AEBP1 (AE binding protein 1)
- AGO2 (argonaute RISC catalytic component 2)
- ALAD (aminolevulinate dehydratase)
- ALOX12 (arachidonate 12-lipoxygenase, 12S type)
- ALOX12B (arachidonate 12-lipoxygenase, 12R type)
- AMD1 (adenosylmethionine decarboxylase 1)
- AMH (anti-Mullerian hormone)
- ANO10 (anoctamin 10)
- AP4S1 (adaptor related protein complex 4 subunit sigma 1)
- ARAP3 (ArfGAP with RhoGAP domain, ankyrin repeat and PH domain 3)
- ARHGAP26 (Rho GTPase activating protein 26)
- ARL1 (ARF like GTPase 1)
- ATP4B (ATPase H+/K+ transporting subunit beta)
- ATP6V1D (ATPase H+ transporting V1 subunit D)
- ATP8B4 (ATPase phospholipid transporting 8B4 (putative))
- BCL6 (BCL6 transcription repressor)
- C6orf62 (chromosome 6 open reading frame 62)
- C7 (complement C7)
- CADM4 (cell adhesion molecule 4)
- CCND3 (cyclin D3)
- CDC14A (cell division cycle 14A)
- CDC16 (cell division cycle 16)
- CDH18 (cadherin 18)
- CEACAM21 (CEA cell adhesion molecule 21)
- CHMP6 (charged multivesicular body protein 6)
- CHRNA4 (cholinergic receptor nicotinic alpha 4 subunit)
- CLSTN1 (calsyntenin 1)
- CMA1 (chymase 1)
- CNOT4 (CCR4-NOT transcription complex subunit 4)
- COX5B (cytochrome c oxidase subunit 5B)
- DAXX (death domain associated protein)
- DDOST (dolichyl-diphosphooligosaccharide--protein glycosyltransferase non-catalytic subunit)
- DEGS1 (delta 4-desaturase, sphingolipid 1)
- EED (embryonic ectoderm development)
- EFCAB14 (EF-hand calcium binding domain 14)
- EGFL6 (EGF like domain multiple 6)
- EGFR (epidermal growth factor receptor)
- EIF4EBP1 (eukaryotic translation initiation factor 4E binding protein 1)
- ELMO1 (engulfment and cell motility 1)
- EPB41L3 (erythrocyte membrane protein band 4.1 like 3)
- FLJ11292
- FOLH1 (folate hydrolase 1)
- FRS3 (fibroblast growth factor receptor substrate 3)
- FXYD3 (FXYD domain containing ion transport regulator 3)
- GABBR1 (gamma-aminobutyric acid type B receptor subunit 1)
- GABRG2 (gamma-aminobutyric acid type A receptor subunit gamma2)
- GDF2 (growth differentiation factor 2)
- GFI1B (growth factor independent 1B transcriptional repressor)
- GFRA2 (GDNF family receptor alpha 2)
- GMIP (GEM interacting protein)
- GP9 (glycoprotein IX platelet)
- GPRC5B (G protein-coupled receptor class C group 5 member B)
- GPX7 (glutathione peroxidase 7)
- GUCY1A2 (guanylate cyclase 1 soluble subunit alpha 2)
- H2AC6 (H2A clustered histone 6)
- HLF (HLF transcription factor, PAR bZIP family member)
- HLTF (helicase like transcription factor)
- HOXC4 (homeobox C4)
- IKBKE (inhibitor of nuclear factor kappa B kinase subunit epsilon)
- IL1B (interleukin 1 beta)
- IVD (isovaleryl-CoA dehydrogenase)
- KIF14 (kinesin family member 14)
- KIFBP (kinesin family binding protein)
- LAGE3 (L antigen family member 3)
- LYRM1 (LYR motif containing 1)
- MTCL1 (microtubule crosslinking factor 1)
- NOLC1 (nucleolar and coiled-body phosphoprotein 1)
- NR4A2 (nuclear receptor subfamily 4 group A member 2)
- ODR4 (odr-4 GPCR localization factor homolog)
- P4HA2 (prolyl 4-hydroxylase subunit alpha 2)
- PCM1 (pericentriolar material 1)
- PIP4K2B (phosphatidylinositol-5-phosphate 4-kinase type 2 beta)
- PTPRC (protein tyrosine phosphatase receptor type C)
- RREB1 (ras responsive element binding protein 1)
- SACK1E (scaffolding CK1 anchoring protein E)
- STAT5B (signal transducer and activator of transcription 5B)
- TGFBR2 (transforming growth factor beta receptor 2)
- TLE1 (TLE family member 1, transcriptional corepressor)
- TRAM2 (translocation associated membrane protein 2)
- ZNF10 (zinc finger protein 10)
- ZNF821 (zinc finger protein 821)
- ZNF83 (zinc finger protein 83)
- ZNF862 (zinc finger protein 862)

Gene list: CPC006 VCAP 24H-dg-041-40.0
